Gene set: CRCGN015_MCF10A.TP53.M_24H:J23
Species: Homo sapiens
Database: Harmonizome dataset Carcinogenome Chemical Perturbation Carcinogenicity Signatures
Description: 2,2',5,5'-tetrachlorobenzidine 33.66 um perturbation at 24 h in MCF10A.TP53.M (Carcinogenome)
Set type: small molecule perturbation
Association: gene-small molecule perturbation associations by differential expression of gene following small molecule perturbation
Measurement: gene expression by L1000 assay

Increased expression (1000):
PTGS2, IL1B, CXCR4, TP53BP2, CXCL2, TNIP1, TICAM1, HMOX1, ST6GALNAC2, WIF1, DNAJB2, SOX4, IL1A, SLC2A6, PCK2, STX4, PYCR1, FAT1, LRP10, MYH9, PLAU, NOTCH1, GDI1, CDPF1, TIMP2,
GLRX, TMEM94, RELB, PLEKHO2, DNMT3A, CRLF2, DDA1, SHC1, AARS1, KLC3, TRAPPC6A, RNF19B, GRB7, MYL9, C2CD2, VGLL4, SLC6A9, CRIPTO3, IRF6, SART1, OXSR1, SLC2A1, IL23A, DEF8, GPR137B,
TPD52L2, MMP9, MVP, COMP, GARS1, VPS37C, NCF2, OSBPL2, RASGRP3, HYOU1, EGF, CCL15, E2F5, MYO1D, LSR, RALA, SH2B3, ATP2C2, ZC3H12A, GADD45A, SQSTM1, SIL1, ZNF589, ADAP2, RUBCN,
PLOD3, TMEM40, COL17A1, PFKFB3, BSDC1, NACAD, RAB8A, EDEM1, IFT54, RAP1GAP, MCOLN1, ISG15, IER3, TMEM132A, R3HCC1L, PIK3CA, PPP1R16B, MAFG, ALAS1, NFE2L1, DCTN1, ELMO1, STAP2, KATNIP, PCGF3,
VAT1, SLC15A3, CSPP1, INPPL1, YIPF3, PSMD2, IGF2R, RASL10A, CYTH2, USP6NL, THEMIS2, MTFR1, FYN, LOC102724560, CXCL3, MARCHF2, ERVMER34-1, GDPD5, MACO1, DENND2A, RFX3, WIPI1, MLLT11, TRIM8, ZNF682,
RHCE, PCDHB6, WASHC5, PTK2B, RHAG, PI4K2A, ZNF358, TXNRD1, PARM1, ACTN4, TAL1, UNC5B, TMEM127, CERS4, DUSP14, LRRK1, UBE2L6, PODNL1, HCAR3, SLC12A2, KXD1, CD86, CKB, RAI14, KIAA0930,
BCAP31, TAC3, ZNF208, C2CD3, FUT1, ZNF710, RRAGC, ISG20, WNT11, MX1, PPP2R5B, ARID3A, HOMER3, BMP4, SPON2, DOC2B, MFGE8, CPLANE2, CANT1, GYPE, COL7A1, DLX5, UBQLN2, CSF2, FAXDC2,
NOMO3, TSPO2, MMP24OS, H2BC21, ADAT1, KCNMB4, ATOSB, ABHD8, CCNP, SIRT6, GFI1B, DEFA4, SPTA1, SDC3, SARS1, CHST1, RANBP10, ATRNL1, IL20RA, RAB30, MTSS1, TPM1, MSX2, GRK3, IRF7,
STK10, MAP3K11, ACKR5, MSRA, LEFTY1, AHSP, WDR13, WNT7A, PSEN2, P2RX4, LYN, MOGAT3, IBSP, MAPK7, DDRGK1, BCL2L2, INPP4B, CSRP1, IFNAR1, TMEM268, S1PR5, ADGRG1, PRDM1, SPINT1, GSDMB,
DUSP8, NXPH3, CUTA, IRF9, ELL, NUCB2, PRR36, PLEKHS1, RTN3, KDM6B, SH2B2, ISYNA1, TMEM184B, CCL14, ZIC3, RAPGEF5, N4BP3, HHLA1, REL, GPR50, IGFBP3, TPST2, ZNF254, FGF3, TGFB3,
EFS, DNAI4, NT5E, PMAIP1, JADE3, ANGPTL2, MMP8, ENTPD1, IRGQ, RTN2, ITFG1, WBP2, RNF44, DIPK1A, TRIM36, TCIRG1, ZNHIT1, GTPBP2, PLEKHM1, SP4, PEX5L, CA6, SLC75A1, MBTD1, ASS1,
CLIP2, N4BP1, IL4R, ST6GAL1, ARHGAP8, RTL8A, BDH1, CCNH, KANSL3, MGRN1, TRIM10, CDCP1, MICAL1, WFDC1, ZFYVE26, CALCOCO1, GABPB1, RHBDF2, ZNF821, TNFAIP8L2-SCNM1, ZNF273, VEGFA, PIEZO1, AIFM2, ARHGEF2,
DBN1, ZNF257, SAMD4B, RBM41, ZNF155, PDZD7, PCYT1B, UNC13A, SPOCK3, PHF20L1, C5AR1, GALNS, NCK2, SHBG, NFKBIE, RHBDF1, IL12B, PLAUR, STXBP1, ZBED1, EIF3CL, COQ10B, RALGPS2, SHANK2, PDLIM1,
AMOTL2, EFCAB6, RAB33A, H1-2, ARL4C, SLC35B1, CYB5R3, MAD2L1BP, RHD, SH3GL1, SERPINB2, LMF1, FKBP9, SPIN2A, CLEC5A, GYPB, GRINA, PHACTR1, SWAP70, CLASP1, KAT2B, TMEM35A, P2RX3, PODXL, RAB9A,
OLFM4, ITGAM, TENT4A, ZFAND3, EHD1, MAP1LC3B, DRC3, KIF13B, DCP1A, DPEP1, ADRM1, SIN3B, PTPRE, NCF1, IL6, AICDA, LUZP2, MEAK7, UBA1, GPRC5D, FGF4, PIGU, OMD, OLFML1, PPME1,
GDF3, ICAM1, CEACAM8, BPI, MAP1B, UNKL, DUSP4, ZNF492, PRAMEF10, KATNB1, ATP6V0D1, ZFHX3, GPC1, CARS1, BCORL1, PPFIA2, ELAPOR1, STYXL1, MYO9B, CCL3L3, MICAL3, ARAP1, NUPR1, SEC14L5, ARID5A,
RAB6B, DAPP1, PDXK, SOX3, SRI, LIMK2, IQCE, CNTN2, ABL2, EPHB1, ARMCX5-GPRASP2, FXYD3, SUPV3L1, ZNF804A, TMEM156, TTLL4, POU2AF1, ZIC4, ABCA2, SNN, SLC37A1, DNAI1, TRIM2, ZNF675, S100A4,
ZNF165, GYG2, NEK11, RALGDS, BIK, PSG11, GTF2F2, SLC4A2, DIAPH2, GABRG2, TIE1, TCF7L1, DDX41, SSTR2, ELMO3, ASMTL, SLCO3A1, SLC7A4, MYO5A, LGALS4, SLC7A7, OR2F1, CADM1, PRMT8, CRISP3,
PRDM12, ZNF550, CPSF4, HOXB1, ANKRD40CL, STRN, AMMECR1, TUBAL3, CSNK1E, NDE1, WDR45B, RMC1, MCC, PRODH2, TMCC2, FBXL18, HTRA1, UGT2B4, GPATCH2L, OR2H1, EMILIN2, ETV3, USB1, MARK2, TOX3,
LARP1, AGRP, GPR143, NSD1, FRYL, MYCN, RASA2, TESK1, TLX2, GPR27, LIN28A, SNX13, ADAP1, GRAP2, SLCO1A2, GRIK4, RIPK1, CHRNB4, ZNF93, CD44, EHD2, INPP5J, PELI1, CSRNP2, CX3CL1,
PRDM14, IFI27, LOC114841035, LPGAT1, ACKR3, ZNRF4, ADAM8, TGFB1I1, KIF3B, RNF19A, INHBE, MOSPD1, NSDHL, LOC107985101, ITGA1, PTGDR2, BABAM1, LUZP1, SLC12A1, PRR13, PLPPR4, MAP9, KRT23, FGF20, LRRC32,
TSNAXIP1, ARID5B, LOC124904942, THBS3, SEMA3E, RUNX1, PLAAT2, NRDE2, PIK3R5, NFKB1, VAV2, HIF1A, KLHL18, LRFN3, ZNF235, TGFA, FAM76A, ALOX5AP, OLFML2A, CD37, KDM6A, KIF1A, MOCS1, STARD5, SCRN3,
ADAM9, IKZF3, ETS1, QSOX1, TMEM74B, AZU1, ALOXE3, EHD4, CCL17, AMELX, SPATA7, NPHP1, RUBCNL, CAB39L, NLGN4Y, CAMK1D, DENND1A, ARHGEF38, PPP1R15A, TM7SF2, PLEKHG3, NCS1, VAMP1, ARHGEF40, MARK4,
EZR, GAB2, B3GALT4, SMURF1, TEX28, SLC30A1, EYA1, RND3, LCN2, OSTM1, JAG2, MECP2, SEMA5A, RSAD2, STX5, ZFY, FGFR4, DRD5, DMTF1, PTGER1, SENP7, CD24, ABCD1, RASL11B, PCDH12,
IER5, E2F2, FICD, SOX2, WBP4, CLIC4, HDAC5, GTF2F1, GABARAPL1, PPP1R14D, TREM2, HYI, PBXIP1, ADAMTS12, KDM4A, HS3ST2, PYHIN1, IFNGR2, RTL8C, APOD, H2AC19, GUCA1ANB-GUCA1A, ADAMTS2, TTLL7, MAGI2,
CCL2, HTATSF1, PTHLH, ELOVL1, FLNA, RPS6KA6, RGS16, ZBTB39, CDIP1, ZNF10, MUC13, GP9, PYCARD, IFNA8, AANAT, DGKQ, HMGA1, CNTFR, SUGCT, DNAI2, CAPN9, IL15RA, GCC1, ASB1, DERL1,
PEA15, WHRN, PSAT1, MYH11, CRYBB1, RFTN1, IFIT2, ATG13, PLEK2, PLA2G2F, PRSS12, RSF1, CAPN1, PPARD, SAP30BP, IQSEC1, NXF3, OBP2A, PDGFRB, CTC1, INSRR, PCDHA6, HABP2, STX7, TTPA,
GON4L, EBLN2, UVRAG, PLCH1, MORC2, XKR8, NDST1, NTN3, REEP2, NES, UCP1, PLEKHA5, NR5A1, COL9A2, CHST15, EPHA3, BMP8A, CERK, IL5, PTPRD, OR2B6, CNIH4, CTSD, TBC1D17, KIF26B,
MOG, TMEM8B, RIMS2, YJU2, CBARP, CCR1, HBD, CYB5R1, ZBED2, DOCK4, CDC42EP1, MMP2, PPOX, FLNC, TXLNG, YEATS2, SPATA2L, ADORA2A, FGF23, ZNF362, MTCH1, HCCS, HECW1, KLF8, IQSEC2,
MMP15, PPP1R26, MTNR1A, MMAB, SV2C, SRY, CTSF, OVOL3, SERPINB10, ZNF780B, IMPG1, LOC102723996, SLC35F5, RIPK2, CRHBP, ARG2, NR1I3, DOT1L, EPN3, GNA13, PPP1R13B, OTUB1, GPR21, SP100, H1-5,
SYN3, SAMSN1, LOC124906280, CBLN1, ST8SIA2, SLC31A2, PCDHB8, ZRSR2, PDE2A, TMEM212, QPRT, ZNF136, TNF, HIP1R, MAPRE2, UTP14A, PLXNB1, COPS7B, CLDN17, KIAA0408, LINC02854, SPSB1, CHRNA3, TLN1, MAF,
TRIB1, RNASE1, FARP2, SLC19A3, ZNF141, C6orf89, ZNF668, TTC9, CST5, CEACAM6, SH2D3C, RABEP1, GSE1, EMC3, RASSF2, MNT, B3GALT5, PLA2G4C, TBXA2R, DEGS1, SCPEP1, FMNL3, SCIN, STMN3, IL22RA1,
FGD6, XDH, MAFF, HPS1, SHC3, PCDHGA1, GAS6, GATA2, PCDHA2, BICDL1, INHBA, CTNNA1, L1TD1, HCN2, TMEM158, ABR, ARHGEF7, CDSN, XPNPEP1, ZNF221, BUB1B, RPS6KA2, SLC20A2, NEU3, HECTD3,
DKK3, IL25, TAS2R1, USP53, ERC2, DIPK2B, CSDC2, LRPAP1, CLDN3, ITGAV, NHERF4, GAL3ST4, RAB1B, STUM, ATP6V0A1, TF, WDR44, MSMB, PYGB, SNAPC4, ILRUN, ZNF549, PKP2, ABCA12, TBL1Y,
IGFBP2, APOBR, TM6SF1, RGS9BP, AMBN, KLRF1, PIAS4, SREBF2, ZC4H2, PNPLA6, IL3, GTF3C5, NTAN1, C5AR2, TMBIM1, CFHR5, H2AC6, GJB5, PSMC5, CA1, ORAI2, OLR1, SLC2A11, CLCN7, STX11,
DENND1B, ARHGEF15, SLC12A4, CDH8, WWC1, CCDC85B, ZNF471, PICALM, KCNK1, CLDN5, FSCN2, G6PC2, OR1E1, H2BC14, ADM2, PPBP, PEX6, THY1, ATP8B4, ACTL6B, PIK3CB, POLH, KCNAB1, HESX1, ATF3,
RND2, HOOK3, ZSCAN2, PHLDA3, DHRS1, PTPRU, PLPP2, CCDC87, AJAP1, IDH2, CEACAM7, JPH3, TAS2R10, KLF1, PRDM9, BMP8B, ZNF711, AEBP1, HAUS3, CLMN, PMP22, NXPH4, ZNF423, CAMSAP2, ADGRG3,
THPO, CYP11B1, KIF25, ZKSCAN1, GUCY2C, GPR6, KLF11, CERT1, CCL24, ZNF611, SSBP3, SYNPO2, SYNGR1, EOGT, SUGP1, RNF43, GPR15, IL17RB, AFDN, HSP90AB1, PAQR4, NDUFS5, PTPRN, CLDN7, SMG9,
FETUB, CHAC1, CIAO3, BCL2L13, EXO5, WNT3, FAM110A, GNB3, F11R, ARPC2, KCNA2, VSIG10, ZNF43, MTM1, GLRA3, STAB1, BRD4, GATA1, TNN, OR2S2, RFPL1, CCDC170, RIMBP2, ULBP1, UBTD1,
CLDN14, APBA2, GPLD1, VSIG2, VSNL1, SRGAP2, RBM6, SORCS3, EMX1, MS4A12, FAIM, CALB1, TNFSF18, DCSTAMP, SLC7A10, PITPNM3, GCNT4, TCN2, TCF3, KLHL21, CASP10, ZNF195, REC8, CHD9NB, CTIF

Decreased expression (878):
HOXA5, PSMG1, ANKRD10, DCK, TOP2A, PCNA, TEX10, UBE2C, CDK4, YME1L1, DDIT4, CCNA2, KHDC4, UQCR10, CCNB2, OXA1L, ADH5, MRPL3, CDC25B, C1QBP, TM9SF3, EZH2, GTPBP8, SESN1, CDK1,
WDR43, CLPX, UBR7, NLRP4, LDHD, TIMM9, NOC3L, XPO1, DDB2, COQ2, PSRC1, TSEN2, CPNE3, B4GAT1, ZDHHC6, GRWD1, STMN1, IARS2, MAD2L1, KIF20A, MSMO1, HOXA10, PSME1, PDSS1, NEIL3,
CDCA3, KANSL2, NLRP2B, DLGAP5, CENPA, PTCD3, POLE2, SUV39H1, CASC3, RPA3, MGST2, ABCE1, ADI1, CRYZ, TOMM70, HMGB2, MTPAP, G3BP1, SRPRB, ETFB, ZNF189, RPP30, ECD, SNRPB2, SDHB,
TSC22D3, PMM2, BIRC5, TMEM168, CEP55, RACGAP1, OXSM, TSPAN6, SNRPB, CD2, CSTF3, NXT1, RAD51C, CDC23, USP1, ATP5F1C, HNRNPDL, GNL3, SMARCD2, HNRNPF, NAT10, COG2, MPV17, TXNDC9, SUPT16H,
NUSAP1, SPCS1, SSBP1, DNAJB1, PARP2, MDFIC, ACTR6, PUM2, RBM14-RBM4, PBK, CCT4, CHEK2, DHX29, MAK16, ASF1B, KIF11, PRKAG1, TMEM38B, SRMS, ACOD1, CDCA4, MKRN2, MRPL12, GPN3, IARS1,
GTF2A2, PLK1, SNRPE, CYB561D2, NPM3, UNG, COASY, CUTC, ZNF274, MEMO1, IFRD2, PPA2, PRPF4, ASH2L, GLOD4, WDR3, DEK, LSM2, MPHOSPH9, HLA-DRB3, COMMD3-BMI1, SNX5, ARL6IP1, ZNF783, MELK,
CRIPT, DDX50, ING1, FAM216A, PGM1, HEATR1, APPL1, GPN1, SHQ1, NPR2, ZMYND11, NOL8, SNRPG, MNAT1, PPM1G, FZD7, SKIC8, TES, COPZ1, POT1, CAPN7, KIN, ABHD10, TRAPPC4, PEX11B,
TFAM, PTGES3, TACC3, HNRNPK, TRIAP1, MRPS2, HOXA4, RAD23B, HADH, STOM, MIS12, TOP2B, SNUPN, TEFM, AGMAT, ABCF3, TIMM8B, CHIC2, TRMT5, NNT, GNPDA1, PRKAG2, NUP37, MPPE1, PNRC2,
LRIG1, TOMM6, NUP205, VTA1, COPS4, ANKRD17, TRPC4AP, RBL1, ATRAID, MDH1, IPO4, SYPL1, AKR7A2, BOLA1, GET1, TGFBR2, STX1A, NOL11, BLCAP, SRSF9, MRPL46, MRPL58, LACTB2, CCNF, CTR9,
C2CD5, ERH, GRSF1, CD320, RBKS, NHP2, POLE3, HSPA1A, OSMR, POLDIP2, SLC37A4, CCT7, FKBP10, ICAM3, SRSF7, PSIP1, BUB3, GEMIN6, MYC, SPDL1, UBP1, DONSON, NCOA4, CDKN3, BTBD1,
ALDH3A1, HNRNPR, UBA2, RMI1, COMMD8, MRPS33, CBR3, ENTPD6, SRSF6, DFFB, POLR2B, ECH1, GOLGA7, TIMM23, UQCC1, COMMD3, SLC35D2, BTN3A2, GINS1, WAC, ARFIP2, RLIG1, ALDH9A1, BACE2, UBE2D1,
CAPZA2, HSDL2, PPARG, PA2G4, ARF5, TFB2M, UBE2E1, RPP40, APOBEC2, HMGN1, LAMTOR3, UBA3, ZBED5, ZNF83, PARP1, HSD17B10, SNRPF, FIS1, ATP5F1A, MRPS7, PSMG2, PUS1, HCFC2, SELENOF, RPL39L,
MKKS, POLE, CKS2, FAM50B, GIN1, SDAD1, MICA, NCAPG2, RXYLT1, NIP7, MRPS35, CNBP, OIP5, EAPP, SNX17, DUS1L, HAT1, SEMA4D, MAP3K4, MIS18A, MTG1, MRPS16, PIGF, AAR2, YTHDC1,
ZBTB35, PMPCA, ACP6, RANBP6, SPG21, SIVA1, ADSL, PPP1CC, TMEM267, DNAJC24, ELAVL1, TMEM186, KIF23, TCEA2, RAN, POLG2, BCCIP, PRMT5, MRPL17, TROAP, EIF2B1, INSIG1, NUCKS1, COQ3, MRTO4,
GCFC2, TRA2B, ACTR10, LBR, GCSH, ANXA7, MAT2B, HSPA14, TMED10, NOP16, POP5, PDF, MPHOSPH10, ASPM, DET1, PDCD6IP, NR1D2, SNRPD3, ANP32E, MYCBP, APH1A, SDHD, EIF4A3, TRMT61B, PRCP,
MRPS18B, TCERG1, AIMP1, MTREX, TMEM106B, LSM3, ELP4, SRBD1, MAPKAPK3, NUP85, P2RY14, CHPT1, WAPL, CSE1L, SDHC, LEMD3, SDHAF1, TRIM28, EPS8, ERAL1, STX10, RUVBL1, CRTAP, NDUFC1, THYN1,
HLTF, CEP76, TWNK, PSMA3, MLH1, SLC9B2, DXO, HDDC2, GATB, ITGAE, ZWILCH, HEATR3, GPD1L, HDAC2, NFIL3, ST20-MTHFS, CISD1, PALS1, RCHY1, ANAPC5, RPAIN, SPPL2A, PTGES, TIPIN, ACADM,
SUOX, DCLRE1C, TARBP2, BMPR1A, CST3, RPS25, GALE, MSL1, LYSET, RPL30, OTUD3, LARP4, MRFAP1L1, SAC3D1, TASOR, NME4, SPTLC1, CDK7, PSMB8, PRUNE1, DSN1, GPHRA, YAF2, SCYL3, SEH1L,
DZIP1, ZNF276, ALG6, ASXL1, FZD4, RNPS1, ZFP30, NUDT6, CCNG1, SFMBT1, WDR12, MICU2, RFC2, HADHB, SNRPD2, NUP54, ACYP1, SHCBP1, DUSP2, SEC23IP, PEBP1, TMEM106C, NUP88, MCRS1, UBE2V2,
RPL27, RPIA, PIMREG, YEATS4, SRSF10, TMEM165, ITGB3BP, ATP5PB, RAB33B, ABI1, AAAS, BNIP2, PSMD10, DPM1, NDUFB6, KANSL1, HNRNPA2B1, CNNM3, FDX1, NEDD8, NUP107, NDUFS3, ATP5MC1, RPL32, GSTA4,
PPRC1, PHF2, RPS4X, TRIM27, FAM111A, FASTKD3, IBTK, OSGEPL1, SF1, NACA, METTL17, RPS15A, RBBP4, MBIP, MDC1, HSPBAP1, PLEKHJ1, ARHGAP15, IMPA2, DPH2, FBXO3, PSMA4, GMDS, TASOR2, PDHB,
TTK, METTL1, ADNP, PIK3R1, MED28, EIF4E, SLC2A4RG, TTC4, ISOC2, RPAP3, EIF2S1, IGFBP7, TSPYL1, PEX12, UBL5, PRPF39, APEX1, TAF15, VPS26A, CCNT1, LIN7C, CGREF1, CDC42, DEPDC1, EIF4EBP1,
MRPL19, PAFAH1B3, HJURP, SRSF3, YTHDF2, CEBPA, PREB, PAXIP1, HAUS4, NPC2, CLIP4, MRPS34, MRPL39, BRIX1, RPS27A, UBE2NL, MRPL42, ABITRAM, HMMR, SEC23A, IMPDH2, GEMIN2, NSMCE4A, PRMT1, LAGE3,
TMED2, RIOX2, RPS3A, P3H4, ARGLU1, SERBP1, CDC123, MED4, RASSF1, PARPBP, PITX1, PPP1R8, FBXO5, CUL4B, DAZAP1, SDHAF3, PLPBP, SS18L2, AK6, CCNB1IP1, LHX6, METTL3, HMG20A, ALG3, TSTD2,
VRK2, INTS3, SRP54, DARS1, RTRAF, SMYD5, FBXL4, TM2D3, ANAPC1, IDI1, ECHDC1, GRB14, TMPO, DBF4, MRGBP, AP1S2, CMC2, ATP6V0E2, RPS10, TMEM14A, RHEB, VRK1, MYO5C, TRAT1, TBP,
CIAO1, RYR1, KRT10, BBS4, CAPRIN1, SNRNP25, LMNB1, TFB1M, LYZ, IPO5, EXOC1, SRSF2, COMMD10, EED, SCAP, APOO, MORC4, SLC16A7, TASP1, ZFP37, ECHS1, NOP56, RBM39, GTF2H5, SREK1,
RNASE7, NIF3L1, FASTKD5, PDCD11, NENF, KDM3A, RPL41, NUP133, PCYOX1, TMEM115, HDHD3, VPS35, MARCHF7, CD81, NIT2, PTOV1, PUS7L, MRPS27, PCBP1, ATP5MJ, NKRF, KIF15, SEC61A2, SLC16A4, RPS18,
MKLN1, PAGR1, SHOC2, PPIC, EIF1B, KBTBD4, KIF14, TSNAX, RPS11, FBXO17, SEC61A1, UBB, ARFGAP3, PCYOX1L, APEH, RHOA, USP19, BTAF1, DENR, MCM9, RPL4, ARMC6, CGRRF1, RPLP0, DCXR,
ASB8, CD58, CD164, ZNF143, RCAN2, EML4, LSM1, NCAPD2, CFI, CXCR2, ARPC3, ZAP70, CTPS1, PLP1, ITM2A, POLR2G, AP5M1, ETFA, ACAA1, LRPPRC, PMS1, PRELID3B, BLMH, SIX1, XPA,
MCM10, TMX1, TARBP1, PCCB, RFC5, ZWINT, ADISSP, RPS9, EXOSC9, FBLN5, RAB11A, NEK2, NCOA6, SDR39U1, UGP2, ATP5MC3, TPX2, RPL9, TEX264, ATF7IP2, GDI2, ALDH18A1, HPRT1, MYL12B, KDELR3,
TSEN34, TIMM8A, PCNP, GAA, EIF3E, S100A10, RPS13, LRRC20, AUH, MRPL9, IPO7, ADGRG2, TMEM230, ECI2, FASTK, SPC25, ACTR1B, USP39, UBXN8, BZW1, SOCS5, APRT, BCL7B, THADA, FXN,
MAGT1, HACD3, CRBN, PRPF8, MOAP1, ZNF148, MRPL15, GPHN, POPDC3, CDC37L1, SPAG7, TAF1D, TCTN3, KAT8, MEN1, PFAS, TMEM43, CCT3, DNM1, SLC25A46, DERA, GAS1, BAG1, PTBP3, LOC124908558,
RPL14, NUP43, MMS19, GNG10, UIMC1, AKR1B1, LARP4B, UQCRFS1, EEF1A1, GALNT12, TMEM100, SNRPA1, NFS1, IDH3A, TRMO, SMARCD3, GTPBP4, PSME2, LYRM1, ZZZ3, INPP5A, FANCC, FKBP5, TXNRD3, PAPPA,
RPL23A, YWHAB, KIF1B, MATR3, SEC22B, POLR2H, ABI3BP, REV3L, BCS1L, COPB1, ZNF248, FRG1, PPIH, KIF18B, RPL17-C18orf32, LIPT1, RPS29, ALDH1A1, IGFLR1, TRMT11, RPL19, PLAC8, RBFOX1, NNMT, RPS27,
PRMT3, NPY, RPL21, MRPL33, MPZL1, ZNF384, AKAP7, TDP1, POLR2M, TAF5, DDX5, DCLRE1A, METRN, GPATCH2, CUL4A, ACOT8, TBC1D10C, BANF1, TRAPPC12, SRRM1, KCNE4, FKTN, RPS6KA3, RSRP1, TIPRL,
ESD, KRCC1, SYNE2
